# pentetrazol

Organism: Homo sapiens
Source: DSigDB
Evidence: expression signature from Connectivity Map microarrays

Down in HL60 cells (67):
ABHD17A, ANTKMT, AP1AR, ATP13A1, ATP5F1D, AZU1, BANF1, BOP1, BRD4, CAMK1, CARM1, CCDC22, COPE, CST3, CTBP2, CYC1, DEDD, DNM1, ELANE, FBXL15, FLAD1, GNE, GRK2, GRK6, KPNA3,
KRAS, LINC00273, LPCAT4, MAD1L1, MAP1S, MED16, MLST8, NFATC2IP, NPDC1, NT5DC2, PCGF1, PGLS, PLEKHM2, PLXNA1, POLD1, PRKCSH, PRPF31, PRTN3, PSTPIP1, PTOV1, PTPN6, R3HCC1, RABGGTA, RALY, SF3A2,
SLC16A3, SLC25A1, SLC75A1, SMARCA4, SMARCC2, SPI1, STXBP2, TECR, TGFB1, TNPO2, TRIM28, TRMT1, TUBG1, UBA1, VARS1, YIPF3, ZKSCAN1

Up in HL60 cells (44):
- AIMP2 (aminoacyl tRNA synthetase complex interacting multifunctional protein 2)
- ANKRD12 (ankyrin repeat domain 12)
- ATP6V0E1 (ATPase H+ transporting V0 subunit e1)
- CYP11B2 (cytochrome P450 family 11 subfamily B member 2)
- DHRS7 (dehydrogenase/reductase 7)
- DLG4 (discs large MAGUK scaffold protein 4)
- EEF1D (eukaryotic translation elongation factor 1 delta)
- EEF1E1 (eukaryotic translation elongation factor 1 epsilon 1)
- EIF5B (eukaryotic translation initiation factor 5B)
- ENO1 (enolase 1)
- FBXO11 (F-box protein 11)
- FGFR2 (fibroblast growth factor receptor 2)
- GGCX (gamma-glutamyl carboxylase)
- HSP90B1 (heat shock protein 90 beta family member 1)
- IER3IP1 (immediate early response 3 interacting protein 1)
- MAP2K7 (mitogen-activated protein kinase kinase 7)
- MAPRE3 (microtubule associated protein RP/EB family member 3)
- MCL1 (MCL1 apoptosis regulator, BCL2 family member)
- MLXIPL (MLX interacting protein like)
- NUCKS1 (nuclear casein kinase and cyclin dependent kinase substrate 1)
- PDCD2 (programmed cell death 2)
- PGK1 (phosphoglycerate kinase 1)
- PMCH (pro-melanin concentrating hormone)
- PRRC2C (proline rich coiled-coil 2C)
- PTAFR (platelet activating factor receptor)
- RAB2A (RAB2A, member RAS oncogene family)
- RPAIN (RPA interacting protein)
- RPL14 (ribosomal protein L14)
- RPL27A (ribosomal protein L27a)
- RPL37A (ribosomal protein L37a)
- RPL38 (ribosomal protein L38)
- RPS10 (ribosomal protein S10)
- RPS11 (ribosomal protein S11)
- SFTPC (surfactant protein C)
- SLC39A8 (solute carrier family 39 member 8)
- SNORA29 (small nucleolar RNA, H/ACA box 29)
- SNRPE (small nuclear ribonucleoprotein polypeptide E)
- SRR (serine racemase)
- TCF15 (transcription factor 15)
- TCP1 (t-complex 1)
- TRAM1 (translocation associated membrane protein 1)
- TXN (thioredoxin)
- UTP18 (UTP18 small subunit processome component)
- VDAC3 (voltage dependent anion channel 3)
